Organism: Homo sapiens
Source: Harmonizome dataset CM4AI KOLF21J CRISPRi Gene Perturbation Atlas
Set type: gene perturbation
Association: gene-gene perturbation associations by differential expression of gene A following perturbation of gene B
Measurement: gene expression by RNA-seq

Increased expression (230):
FOXD1, CELF3, ADM, SPINK6, NANOS2, SCGB3A1, CD160, CELA3A, SLC35G6, MILR1, CD14, SLC46A2, NPPC, FRMD7, FPR1, PRB1, GJA4, LILRA6, ALB, NR1H4, SACK1A, ROBO4, HES3, CASP5, CYP4F12,
CA9, C9orf152, RAB2A, CD68, MEIKIN, MMP20, CD180, FAM81B, BIRC3, OTUD6A, SLC9C2, PCDHGB3, PDZD9, GJB3, SLC22A13, CEP295NL, XCL2, SCNN1G, SHCBP1L, SPINT3, GPT, DMP1, CSNK2A2IP, CCDC9B, HAO2,
ZNF728, OR10H1, ZAR1, ZG16, ANO3, LOC124906892, PROX1, CFAP65, TMEM275, GASK1B, SPMIP7, REELD1, H3C14, CFAP107, H2BW1, CATSPERZ, RNF227, LORICRIN, NSG2, MIOX, OR51M1, SLC45A2, NHLRC4, NHLRC1, GOLGA7B,
TMCO2, CBLN3, LIX1, GOLGA6L2, CLEC3A, SLAMF6, CFAP45, PIWIL1, ZNF705G, DYNLRB2, ARL14EPL, CNTN6, SOAT2, WNT9B, ZAR1L, C9, BARX2, NXPE1, WFDC13, MUCL1, SCGB1A1, DMRT1, CHRFAM7A, GP1BB, KRT3,
ENDOU, CCDC154, SHOX2, CSTA, OR14K1, PRSS38, CARD6, FAM25G, CLEC9A, DBX2, NTSR2, CALML5, B4GALNT2, SPEF1, RGS11, WFDC9, NPBWR1, UNCX, NSA2, IL36R, CER1, ODF4, APBB1IP, PTF1A, CYSLTR1,
PTPN22, C18orf63, CST5, SYNE3, CLRN1, TRIM7, QNG1, TTC16, CARNS1, PRG2, PRAP1, MYLK2, TGM1, SLC36A2, MSANTD1, HLA-DMB, ADAM18, SRD5A2, PF4V1, CYP2E1, FCER1G, GOLGA8T, MYOZ2, CFP, CFH,
DCT, GLT6D1, PLCD4, LRRC74B, CTSE, ADGRF5, CMPK2, ITPKA, CTSS, PTPN9, PSPN, MSI2, EPHA10, COX10, SPINK2, ATP5F1E, LAMP2, SLC24A2, SPATA6, SSC5D, NR2C2, PODXL2, SF3B4, ZNF525, CPSF4,
ALKAL2, MT1X, BLVRB, BSX, PKHD1L1, RPS17, ACYP1, CEP290, PTX3, TACC2, COMMD4, REEP6, TALDO1, EMC9, HAS3, TRIM65, DOCK11, POLD3, ZNF37A, RPL17, ATXN7L1, SLC25A29, MARK3, ADAM22, CD74,
N4BP2, KLHDC3, ZKSCAN3, EIF3D, CDCP2, POTEF, ITGB1BP2, OR14A16, EMILIN1, AKR1D1, CFAP74, LYST, CNNM1, PER3, FLT4, DYNLL1, AP2S1, CUZD1, PLEKHA5, ALKBH5, TAF1C, PEG10, TCHP, SPRYD4, CCDC43,
NQO2, GHITM, ANP32E, TNMD, SPMIP5

Decreased expression (88):
- MBOAT2 (membrane bound glycerophospholipid O-acyltransferase 2)
- PARVG (parvin gamma)
- VASP (vasodilator stimulated phosphoprotein)
- VEGFD (vascular endothelial growth factor D)
- SMCO2 (single-pass membrane protein with coiled-coil domains 2)
- WNT4 (Wnt family member 4)
- SNTN (sentan, cilia apical structure protein)
- TRPV3 (transient receptor potential cation channel subfamily V member 3)
- LEP (leptin)
- VTCN1 (V-set domain containing T cell activation inhibitor 1)
- OXER1 (oxoeicosanoid receptor 1)
- HTR4 (5-hydroxytryptamine receptor 4)
- OR9Q1 (olfactory receptor family 9 subfamily Q member 1)
- TUBB8 (tubulin beta 8 class VIII)
- NFAM1 (NFAT activating protein with ITAM motif 1)
- C17orf113 (chromosome 17 open reading frame 113)
- CHCT1 (CHD1 helical C-terminal domain containing 1)
- CBLIF (cobalamin binding intrinsic factor)
- CLIP4 (CAP-Gly domain containing linker protein family member 4)
- PTPRH (protein tyrosine phosphatase receptor type H)
- PCDHA3 (protocadherin alpha 3)
- FGF23 (fibroblast growth factor 23)
- RSPH6A (radial spoke head 6 homolog A)
- IFT70B (intraflagellar transport 70B)
- ADAP1 (ArfGAP with dual PH domains 1)
- ERICH6B (glutamate rich 6B)
- KLHDC8A (kelch domain containing 8A)
- TBXA2R (thromboxane A2 receptor)
- LOC107986837 (uncharacterized LOC107986837)
- ESPNL (espin like)
- SFRP4 (secreted frizzled related protein 4)
- TPPP2 (tubulin polymerization promoting protein family member 2)
- OAZ3 (ornithine decarboxylase antizyme 3)
- MEIOC (meiosis specific with coiled-coil domain)
- BBS5 (Bardet-Biedl syndrome 5)
- HSD17B1 (hydroxysteroid 17-beta dehydrogenase 1)
- MYH3 (myosin heavy chain 3)
- UNC5CL (unc-5 family C-terminal like)
- LPAR3 (lysophosphatidic acid receptor 3)
- ADAMTS2 (ADAM metallopeptidase with thrombospondin type 1 motif 2)
- MOB3B (MOB kinase activator 3B)
- BCAS4 (breast carcinoma amplified sequence 4)
- HAPSTR1 (HUWE1 associated protein modifying stress responses)
- RRN3 (RNA polymerase I transcription factor RRN3)
- GOLGA2 (golgin A2)
- ME2 (malic enzyme 2)
- CDH26 (cadherin 26)
- PUS10 (pseudouridine synthase 10)
- ZFAND2B (zinc finger AN1-type containing 2B)
- GLMN (glomulin)
- HCLS1 (hematopoietic cell-specific Lyn substrate 1)
- GRIN3A (glutamate ionotropic receptor NMDA type subunit 3A)
- PCDHB9 (protocadherin beta 9)
- SLC25A6 (solute carrier family 25 member 6)
- GIPR (gastric inhibitory polypeptide receptor)
- ARF5 (ARF GTPase 5)
- POLR3K (RNA polymerase III subunit K)
- DCP1A (decapping mRNA 1A)
- GCH1 (GTP cyclohydrolase 1)
- SLC1A6 (solute carrier family 1 member 6)
- PSME4 (proteasome activator subunit 4)
- CCDC170 (coiled-coil domain containing 170)
- ABCA12 (ATP binding cassette subfamily A member 12)
- NCR3LG1 (natural killer cell cytotoxicity receptor 3 ligand 1)
- STAT5A (signal transducer and activator of transcription 5A)
- TMEM175 (transmembrane protein 175)
- ATP11C (ATPase phospholipid transporting 11C (ATP11C blood group))
- PPP2R2D (protein phosphatase 2 regulatory subunit Bdelta)
- ZFTA (zinc finger translocation associated)
- ZNF385C (zinc finger protein 385C)
- WWOX (WW domain containing oxidoreductase)
- NOP56 (NOP56 ribonucleoprotein)
- SUMO3 (small ubiquitin like modifier 3)
- BCL2L10 (BCL2 like 10)
- OBI1 (ORC ubiquitin ligase 1)
- TCF15 (transcription factor 15)
- RUFY2 (RUN and FYVE domain containing 2)
- GOLIM4 (golgi integral membrane protein 4)
- GRIP2 (glutamate receptor interacting protein 2)
- SUCO (SUN domain containing ossification factor)
- VWC2L (von Willebrand factor C domain containing 2 like)
- IRGQ (immunity related GTPase Q)
- XYLB (xylulokinase)
- LAMB2 (laminin subunit beta 2)
- ZNF213 (zinc finger protein 213)
- RIMKLB (ribosomal modification protein rimK like family member B)
- PPP1R1A (protein phosphatase 1 regulatory inhibitor subunit 1A)
- NHERF2 (NHERF family PDZ scaffold protein 2)

Gene set: CD151
CD151 molecule (Raph blood group). The protein encoded by this gene is a member of the transmembrane 4 superfamily, also known as the tetraspanin family. Most of these members are cell-surface proteins that are characterized by the presence of four hydrophobic domains. The proteins mediate signal transduction events that play a role in the regulation of cell development, activation, growth and motility. This encoded protein is a cell surface glycoprotein that is known to complex with integrins and other transmembrane 4 superfamily proteins. It is involved in cellular processes including cell adhesion and may regulate integrin trafficking and/or function. This protein enhances cell motility, invasion and metastasis of cancer cells. Multiple alternatively spliced transcript variants that encode the same protein have been described for this gene. [provided by RefSeq, Jul 2008] (NCBI Entrez Gene Database, 977)
